Set: MGS1260 Murine heart hAT1E overexpr v WT GSE8771
Species: Mus musculus
Database: Enrichr library SysMyo Muscle Gene Sets
Study: GSE8771
Set type: genes differentially expressed in disease samples or models against controls
Resource: http://sys-myo.rhcloud.com/

Down-regulated or lower (88):
- Tmem70 (transmembrane protein 70)
- Pyurf (Pigy upstream reading frame)
- Timm44 (translocase of inner mitochondrial membrane 44)
- Ndufaf6 (NADH:ubiquinone oxidoreductase complex assembly factor 6)
- Lamb3 (laminin, beta 3)
- Pvalb (parvalbumin)
- Hccs (holocytochrome c synthetase)
- Cs (citrate synthase)
- Ttc19 (tetratricopeptide repeat domain 19)
- Mcrip2 (MAPK regulated corepressor interacting protein 2)
- Tmem50b (transmembrane protein 50B)
- Dlat (dihydrolipoamide S-acetyltransferase)
- Plbd1 (phospholipase B domain containing 1)
- Alas1 (aminolevulinic acid synthase 1)
- Lypd2 (Ly6/Plaur domain containing 2)
- Fasn (fatty acid synthase)
- Tmem268 (transmembrane protein 268)
- Aldob (aldolase B, fructose-bisphosphate)
- Mpped2 (metallophosphoesterase domain containing 2)
- Atpaf1 (ATP synthase mitochondrial F1 complex assembly factor 1)
- Coq9 (coenzyme Q9)
- Slc7a1 (solute carrier family 7 (cationic amino acid transporter, y+ system), member 1)
- Kcnv2 (potassium channel, subfamily V, member 2)
- 2010001K21Rik (RIKEN cDNA 2010001K21 gene)
- Afg1l (AFG1 like ATPase)
- Lgals4 (lectin, galactose binding, soluble 4)
- Slc40a1 (solute carrier family 40 (iron-regulated transporter), member 1)
- Phkg1 (phosphorylase kinase gamma 1)
- Qrsl1 (glutaminyl-tRNA synthase (glutamine-hydrolyzing)-like 1)
- Scara5 (scavenger receptor class A, member 5)
- Zfp629 (zinc finger protein 629)
- Pdhx (pyruvate dehydrogenase complex, component X)
- Wnk2 (WNK lysine deficient protein kinase 2)
- Aqp4 (aquaporin 4)
- Psme1 (proteasome (prosome, macropain) activator subunit 1 (PA28 alpha))
- Rbpms2 (RNA binding protein with multiple splicing 2)
- Abcd3 (ATP-binding cassette, sub-family D member 3)
- Tmem82 (transmembrane protein 82)
- Mrps22 (mitochondrial ribosomal protein S22)
- Mrpl19 (mitochondrial ribosomal protein L19)
- Uqcrfs1 (ubiquinol-cytochrome c reductase, Rieske iron-sulfur polypeptide 1)
- Efnb3 (ephrin B3)
- Kcnd2 (potassium voltage-gated channel, Shal-related family, member 2)
- Adam11 (a disintegrin and metallopeptidase domain 11)
- Usp2 (ubiquitin specific peptidase 2)
- Pfkfb1 (6-phosphofructo-2-kinase/fructose-2,6-biphosphatase 1)
- Pdp2 (pyruvate dehydrogenase phosphatase catalytic subunit 2)
- Sorcs2 (sortilin-related VPS10 domain containing receptor 2)
- Clcn1 (chloride channel, voltage-sensitive 1)
- Dusp18 (dual specificity phosphatase 18)
- Idh3a (isocitrate dehydrogenase 3 (NAD+) alpha)
- Slc22a5 (solute carrier family 22 (organic cation transporter), member 5)
- Miga2 (mitoguardin 2)
- Acsl1 (acyl-CoA synthetase long-chain family member 1)
- Dglucy (D-glutamate cyclase)
- Mettl28 (methyltransferase like 28)
- Cenpf (centromere protein F)
- Ndufs8 (NADH:ubiquinone oxidoreductase core subunit S8)
- Pde1c (phosphodiesterase 1C)
- Rims2 (regulating synaptic membrane exocytosis 2)
- Dlst (dihydrolipoamide S-succinyltransferase)
- Mrpl34 (mitochondrial ribosomal protein L34)
- Mrpl37 (mitochondrial ribosomal protein L37)
- Cmtm8 (CKLF-like MARVEL transmembrane domain containing 8)
- Mlycd (malonyl-CoA decarboxylase)
- Ces1d (carboxylesterase 1D)
- Emilin2 (elastin microfibril interfacer 2)
- Htra1 (HtrA serine peptidase 1)
- Smco1 (single-pass membrane protein with coiled-coil domains 1)
- Mrpl41 (mitochondrial ribosomal protein L41)
- Slc25a29 (solute carrier family 25 (mitochondrial carrier, palmitoylcarnitine transporter), member 29)
- Fitm1 (fat storage-inducing transmembrane protein 1)
- Rpl3l (ribosomal protein L3-like)
- Pla2g5 (phospholipase A2, group V)
- Cpt2 (carnitine palmitoyltransferase 2)
- Ano10 (anoctamin 10)
- Slc26a6 (solute carrier family 26, member 6)
- Sco1 (SCO1 cytochrome c oxidase assembly protein)
- Apip (APAF1 interacting protein)
- Oxld1 (oxidoreductase like domain containing 1)
- Kyat1 (kynurenine aminotransferase 1)
- Rap1gap (Rap1 GTPase-activating protein)
- Inmt (indolethylamine N-methyltransferase)
- Inca1 (inhibitor of CDK, cyclin A1 interacting protein 1)
- Kdm6b (KDM1 lysine (K)-specific demethylase 6B)
- Tmtc4 (transmembrane and tetratricopeptide repeat containing 4)
- Ank (progressive ankylosis)
- Snn (stannin)
